# GSE111247 0 V 1 TEMOZOLOMIDE HUMAN

Organism: Homo sapiens
Source: Enrichr library RummaGEO DrugPerturbations 2025
Set type: genes differentially expressed after treatment with a drug or compound
Resource: https://rummageo.com/

Up-regulated or higher (559):
AADAC, ABHD4, ACD, ADAMTS16, ADAP1, ADAR, ADM2, AFF2, AGAP5, AGXT, AHNAK2, AIM2, AK5, AMTN, ANGPTL1, ANKRD1, ANKRD45, ANO1, AOX1, APOBEC3G, APOL1, APOL2, APOL3, APOL6, ARAP2,
ARHGAP25, ARHGAP29, ARHGEF7, ATF3, ATL1, ATP2A3, ATP6V0D2, B2M, B3GALT5, BATF2, BBS1, BCAR3, BDKRB2, BEST4, BEX2, BEX4, BHLHA15, BIRC3, BIVM-ERCC5, BLZF1, BMF, BMP2, BRCA2, BRF2, BSCL2,
BST2, BTC, BTN2A2, BTN3A1, BTN3A2, BTN3A3, BUB1B-PAK6, C1R, C1S, C20orf141, C3, C3AR1, C4orf54, C8orf44-SGK3, CACNA1H, CALCA, CALCOCO1, CALY, CAMK1G, CASP1, CCL20, CCL5, CCR1, CD163L1, CD1D,
CD274, CD44, CD68, CD70, CD82, CDRT4, CEACAM1, CEMIP, CFH, CFLAR, CHD6, CHRNA1, CLCN6, CLDN1, CLDN14, CLEC12B, CMPK2, COL10A1, COL15A1, CPM, CR1L, CREB5, CRYZL2P-SEC16B, CSF2, CSPG4,
CST7, CTSS, CX3CL1, CXCL10, CXCL11, CXCL8, CXXC1, CYP2J2, DDIT3, DDIT4L, DDO, DDX10, DDX60, DDX60L, DERL3, DES, DHX34, DHX58, DKK1, DNAJB9, DNAJC12, DOK2, DRAXIN, DSPP, DTX3,
DTX3L, DUSP3, DUSP5, E2F7, EBI3, EGFL7, EGR2, EHD3, EIF2AK2, ELF3, ELFN1, ENTHD1, EPSTI1, ERAP1, ERN1, ESM1, ETV1, ETV7, EVI2B, EXTL1, FABP3, FAHD2A, FAM167A, FBXO32, FBXO39,
FBXO6, FCMR, FGF13, FGR, FIBIN, FICD, FILIP1, FKBP11, FMNL1, FN1, FNDC3A, FNDC5, FOSL1, FRMD5, FRMPD4, FST, FSTL5, GAB3, GABRG1, GBA1, GBP1, GBP4, GBP5, GCA, GGT1,
GIMAP2, GJA10, GLMP, GMNN, GMPR, GNPDA1, GP1BB, GPNMB, GPR158, GPR176, GPR37, GRIK5, GRINA, GRN, GTPBP2, GZMB, H4C15, HDAC9, HELZ2, HERC5, HERC6, HEXA, HID1, HKDC1, HLA-A,
HLA-B, HLA-C, HLA-E, HLA-F, HMGA1, HOXB5, HOXB9, HRH2, HRNR, HSH2D, HSPA6, HYOU1, ICAM1, IDO1, IFI16, IFI27, IFI30, IFI35, IFI44, IFI44L, IFI6, IFIH1, IFIT1, IFIT1B, IFIT2,
IFIT3, IFIT5, IFITM1, IFITM3, IFNB1, IFNL1, IFNL2, IFNL3, IGDCC4, IGSF9B, IL11, IL12A, IL12RB1, IL15RA, IL17D, IL1R1, IL31RA, IL32, IL36B, IL4I1, IL6, INHBA, INHBE, INSL4, IPCEF1,
IRAK2, IRF1, IRF4, IRF7, IRF9, ISG15, ISG20, ITGA10, ITGA2, ITGA3, ITGA5, KCNJ2, KCNN1, KCNN4, KCNQ4, KCNQ5, KIAA1217, KIF1A, KIF6, KLF4, KLHDC7B, KLHL38, KLK10, KPNA7, KRT3,
KRT34, KRTAP1-5, LAMB3, LAMP3, LAP3, LCE5A, LCK, LCN2, LGALS3BP, LGALS9, LGMN, LHX6, LILRA6, LIPG, LMO2, LPAR5, LPXN, LRRC2, LRRC8E, LTA, LY6E, LY96, MAFF, MANSC1, MCAM,
MCF2L, MCTP1, MEGF6, MEPE, MERTK, METAP2, MGLL, MIA3, MILR1, MISP, MLKL, MMP13, MOV10, MT2A, MX1, MX2, MYD88, N4BP1, NAV3, NCF2, NCKAP1L, NEU4, NEURL3, NFATC2, NFE2L3,
NFKB2, NGEF, NKAIN1, NKX1-2, NLRC5, NMI, NPTX1, NR1D1, NRCAM, NT5E, NTM, NTN4, NUPR1, OAS1, OAS2, OAS3, OASL, OSCAR, OTOF, P2RX1, P2RX7, P3H2, PAPPA2, PARP10, PARP12,
PARP14, PARP9, PATL1, PATL2, PAX8, PCDH1, PCSK9, PDCD1LG2, PDIA4, PDZD2, PERM1, PFKFB2, PFKFB4, PHF11, PHLDA1, PIK3AP1, PINLYP, PLA1A, PLA2G4A, PLA2G4C, PLAAT4, PLAUR, PLCG2, PLEKHA4, PLEKHF1,
PLEKHG1, PLPP5, PLSCR1, PML, PMP22, PNPT1, POU2F2, PPM1K, PRB2, PSMB8, PSMB9, PTGES, PTGS2, PTPRH, PWWP2B, RAB27B, RAPGEF3, RASEF, RASL11B, RBCK1, RBL1, RCAN1, RELB, RFX5, RGCC,
RGS3, RHOXF2, RIGI, RND1, RND3, RNF19B, ROBO4, ROS1, RSAD2, RSPO2, RTL9, RTP4, RUFY4, RXRG, SACK1G, SAMD9, SAMD9L, SAMHD1, SCG2, SCG5, SCGB1D1, SCN3A, SCO2, SEC11C, SEC14L2,
SEC14L3, SEC16B, SECTM1, SEMA3D, SEMA6D, SERPINA1, SERPINE1, SERPINE2, SH2B3, SH2D5, SH3PXD2A, SHFL, SIGLEC15, SLAMF7, SLC14A1, SLC15A3, SLC16A12, SLC20A1, SLC22A15, SLC26A6, SLC29A1, SLC38A1, SLC8A2, SLC8A3, SLFN5,
SLTM, SMOC1, SNPH, SOST, SP100, SP8, SPARC, SPATS2L, SPHK1, SPOCD1, SQSTM1, SRPX2, SSC5D, SSTR2, ST3GAL1, STAC2, STAT1, STAT2, STAT5A, STEAP1, STING1, STX1A, STX3, SULT1C4, SUPV3L1,
SYNE1, SYNM, SYT12, TAC1, TAPBPL, TAS2R1, TBC1D3K, TBX15, TDRD7, TENT5A, TFPI2, TGIF2-RAB5IF, TGM2, TGM5, THEMIS2, TIMP3, TLR3, TM4SF19, TM7SF2, TM9SF1, TMEM140, TMEM154, TMEM156, TMEM158, TMEM190,
TMEM229B, TMEM244, TMEM54, TMEM62, TNF, TNFAIP3, TNFAIP6, TNFRSF11B, TNFRSF14, TNFRSF1B, TNFRSF9, TNFSF10, TNFSF9, TNIP1, TRAF1, TRANK1, TRIB1, TRIM14, TRIM21, TRIM22, TRIM25, TRIM38, TRIM43B, TRIM5, TRIM56,
TRIM69, TRIML2, TRPA1, TRPM8, TSHZ2, TSLP, TSPAN1, TSPYL2, TXNIP, UBA7, UBE2L6, UBXN10, UNC13A, USP18, USP51, VDR, VEGFC, VTCN1, WARS1, WASHC2A, WHRN, WNT7B, XAF1, XDH, XIRP1,
XRN1, ZBTB21, ZBTB32, ZC3HAV1, ZCCHC2, ZFYVE26, ZMYND8, ZNF281, ZNFX1

Down-regulated or lower (541):
LFNG, PRR11, TROAP, GPC4, TACC3, CYB5A, PAICS, SYT15, SUB1, EDIL3, PGK1, RPS3A, HS6ST1, CGN, COXFA4, RPS5, RCAN3, SIX2, MEGF8, BUB1B, ROMO1, EIF3CL, NOTCH1, CKAP2, COX8A,
TAGLN2, GLIS2, DDX3X, DBN1, S100A9, KIF20A, TRIM28, AHNAK, A4GALT, TSPO, CHRFAM7A, MYCL, LGALS1, PTGFRN, CDKN3, UBL4A, CLDN22, DHFR, TGFB2, STOM, HNRNPH1, VCL, CPZ, TUBA1A, FLNB,
DHDDS, TUB, ACADL, CAP1, ERMN, FMO3, RPS7, ELSPBP1, CDCA3, CTNNAL1, RPS16, ARL6IP6, PSMA7, CD302, NCAPD2, HMGB2, CNN2, EDN1, SGO2, RPL8, SFPQ, MARCKS, PIMREG, PFKL, ACBD7,
TFF3, ENDOG, GPM6B, ATAD2, CEND1, ITGB4, UBE2S, RPS2, GSTP1, SYT15B, PRDX1, PFKP, LMNB2, BIRC5, KPNA2, EHMT2, PTBP1, FGF9, PDZRN4, EPHB4, NMU, FAT3, ACTR3, CENPE, H2AX,
GINS2, COL18A1, YWHAQ, INCENP, RPS8, WDR1, SACK1D, NCOR2, DSTN, PRKX, DDAH2, NPR2, MYH9, FSTL4, SERBP1, CCNB2, XPA, AURKB, PARP1, CXCL14, BSPH1, ABCA2, KLF2, ANXA2, LRRN1,
CCNB1, ATP6V0E2, ASPM, PRAMEF20, RNF152, TK1, NLGN4X, ITIH5, CXCR4, NNT, SRI, C12orf57, NSD2, NPM1, NEK2, KIF1C, SCUBE3, EIF5AL1, S100A10, RACK1, RPS15, ALX4, CEBPA, TNNI3, PRC1,
PREX2, ENAH, FAM111B, MXD3, LTBP4, RPS23, CCNA1, IER5, WDR76, CP, ABLIM1, TXNRD1, KIT, UBE2C, TCEA2, SET, CORO1A, NPRL3, TLL1, CCNF, DTX4, SOSTDC1, CCNA2, NQO1, DUT,
DEK, DYNC2I2, HEG1, C1QTNF1, SLC29A4, ITGA9, MEX3B, ENO1, CALM3, RPLP2, VANGL1, NR2F6, MZT1, KIF22, TPM1, HNRNPC, CENPX, CEP85, H2BC9, MMP12, ALDH3A2, NPY4R2, FBLIM1, GSN, RAN,
MYL6, GTSE1, FBLN5, PCNA, COLEC12, HMGB3, H3-3B, PCP4L1, SPC25, AKR1C1, E2F2, CCDC34, INHBB, CACNG4, GSPT1, RUMY4, ATP5F1A, RPL18, PAWR, MAP6D1, CYP1B1, AMOTL1, BUB1, ADAT3, RPLP0,
RPL18A, PLEKHS1, PLEKHJ1, NME2, EEF1G, SLC2A4RG, TOP2A, TXN2, ESPL1, KIF23, HNRNPD, GPSM2, HR, KNL1, ERC2, FAM20C, RALY, LARGE1, TLN1, ANP32E, NDC80, ZNF367, MRAS, BOP1, PKN3,
CDCA7, ADAMTS1, RETREG1, CDCA8, PTCH1, EIF4G2, DHX9, USP48, TIAM1, BCL7C, YBX1, PDLIM3, CDH10, LDHB, VCAN, GOLGA8T, CKB, MCM5, EPHA2, VPS72, E2F1, LMNA, SUN2, RAPGEF4, MYL12B,
PFN1, CALM2, ZMIZ1, KHDRBS1, PYGL, UHRF1, RBMX, FLNA, CKS2, PPIA, EIF4A1, TIPE1, SRF, SEMA6B, GLTP, KNSTRN, ASRGL1, CEP131, ADAMTS8, CAPN15, MZT2A, EEF2, PKM, VDAC1, TUBA1C,
CTSC, SEMA3G, TRIM47, SBSPON, H2AZ1, HMGB1, TUBA1B, PCDHA4, LOC102724428, SRSF2, FUS, GNPDA1, AMOT, DCN, HNRNPM, LRRC45, NUF2, ADAMTS15, FSCN1, LDHA, RPL21, AJUBA, EEF1D, SERTAD4, RPS18,
KIF18B, TDRD9, GAS2L1, FOS, GNB1L, MKI67, LAMA5, TPX2, MAZ, URGCP-MRPS24, IGF1, EEF1A1, ANLN, MAP3K20, AMOTL2, FRAS1, KRT17, PPP3CA, PTTG1, ITGAV, TUBB, SDC2, NDUFS7, RASGRP2, HNRNPA1,
CDC20, ATP5MC3, LMNB1, KCTD12, PMEPA1, POC1B-GALNT4, TPM3, HMMR, GFRA1, DEPDC1, SRP9, RPS19, ANP32B, NUSAP1, SLC4A8, CEP112, MRPL13, ARHGAP19, RRM2, SLC25A10, LLGL2, SOX18, FARP1, ADISSP, NUCKS1,
ANXA1, COX20, APLP1, ARPC5, RPS28, PCOLCE, REEP4, MYBL2, CASTOR2, TGFB1I1, RPL13A, LIMCH1, H2AZ2, IQGAP3, NANOS1, DCLK1, ARHGAP11A, ATP5F1B, DEPDC1B, PYGM, NME1-NME2, RUMY2, PBK, SPTSSA, RPL7,
ARHGDIA, PDHA1, TUBB4B, JUP, MOGAT2, CBX5, HMX1, BCAM, MMP11, HNRNPR, LBR, CDKN2D, NEURL1B, RCC1, DLGAP5, SNAPC1, KIFC1, SLC38A2, KIF4A, SCRIB, SLC25A5, RALGPS1, IGSF3, DPYSL3, RBM3,
STMN1, PLCB3, UQCRH, UGP2, EFEMP1, RAD21, CENPA, PTMS, MYCBP, SMC4, KIF15, PTMA, CEP55, SULF2, TKT, RPL15, BCAS1, CDK1, SRSF3, MCC, SERPINC1, ATP5MG, RPL5, AKR1B10, OSBPL5,
POTEF, PSRC1, HNRNPA0, HNRNPAB, AMH, TPI1, PIF1, GLIPR2, TUBB3, GAPDH, ACOT7, CENPF, RASSF2, HNMT, HIF1A, HNRNPA3, TYMS, FAH, LAMA4, BOK, TUBB6, MMD, DCXR, TCF7L1, TGM3,
RPL35, SLC25A3, VIM, ARL6IP1, SPAG5, HMGN2, JPT1, PHF19, RFLNB, PPP1R14B, TPM4, RPSA, RUNX3, IMPDH1, FAM120A, MCM6, ATP13A2, CCNI, RPL12, SRSF1, SAPCD2, RPL3, NCAPG, TRPC3, CDKN2C,
PLK1, RANBP1, FBN2, BRI3BP, ACTN4, E2F8, GRHL1, CERK, EEF1B2, TMCC2, ATP5F1D, TMEM176B, HNRNPA2B1, TMPO, SEPHS1, SCARF2, RPL7A, DAZAP1, WWC2, RACGAP1, AHDC1, BLNK, OXCT1, DTYMK, ACTG1,
SIVA1, KIF14, GNB1, LUM, ZNF219, NXPH2, SLC26A2, C6orf15, ITGA4, PKP2, TMEM176A, AURKA, SMTN, ATP13A5, NMT2, MZT2B

Study: GSE111247
